DGKQ
Homo sapiens, Harmonizome dataset LINCS L1000 CMAP CRISPR Knockout Consensus Signatures

diacylglycerol kinase, theta 110kDa. The protein encoded by this gene contains three cysteine-rich domains, a proline-rich region, and a pleckstrin homology domain with an overlapping Ras-associating domain. It is localized in the speckle domains of the nucleus, and mediates the regeneration of phosphatidylinositol (PI) from diacylglycerol in the PI-cycle during cell signal transduction. [provided by RefSeq, Jul 2008] (NCBI Entrez Gene Database, 1609)

Link: https://ncbi.nlm.nih.gov/gene/1609
Set type: gene perturbation
Association: gene-gene associations by differential expression of gene A following perturbation of gene B
Measurement: gene expression by L1000 assay

Increased expression (250):
CDH2, DACH1, TM4SF1, TFPI2, ARHGAP29, FOLR1, ADGRF5, DNAJB6, TMSB15A, NNMT, HSPA1A, KRT18, PLAAT3, DYNLL1, DHCR24, MSLN, ARID4A, POLR2D, PLK2, PLAAT1, EFNA1, SC5D, CCN2, HMOX1, MT1M,
UCHL1, LYPD1, AMOTL2, TSPYL5, THBS4, LOC283683, REEP1, LAMP5, QPRT, ADGRL2, CTNNAL1, IRX5, CFB, INHBA, NPTX2, MGLL, BCAT2, SLC25A14, ST6GALNAC5, LIMCH1, NINJ2, KIF1A, FNBP1, APOA1, ZBTB18,
PROM1, ICAM2, RGCC, PCK1, PDZD2, SYBU, GNG11, KLK5, MYO5C, FOSB, CYP4B1, SPON1, CACNA2D2, PENK, NPR1, CLDN5, TXNDC9, DDAH1, GPX3, ERG, GAB2, BCAP31, SNRPB, MSN, SCD,
BRD2, DLK1, FGFR1, GAS6, P3H2, AKAP8L, BGN, SMURF2, IRAK1, CPM, SMAD7, TSC22D2, TNS1, SOX17, DEFB1, HOXD1, SGK1, FLRT3, ARHGDIB, SLIT2, LEPR, AMIGO2, AZGP1, CCNB2, COBLL1,
SLC34A2, KLF6, BEX1, CPB1, CDR2L, MLF1, CDC42, ANXA1, SST, MLLT11, HPN, NKX2-1, ENG, IGFBP2, CYBRD1, HMGCS1, ADAMTS1, ASRGL1, TGFBI, NAPA, WT1, CMTM6, PAEP, KRAS, DUSP1,
ELN, RPS6KA2, DEGS1, COLEC11, SEC61G, ABCB1, ITGA4, GNAS, ZDHHC11, CYP2B6, PUF60, NXN, PELO, PCLAF, JMJD6, MRPS30, ADIRF, CKS2, GNA11, UBE2S, APOA2, CDH5, ENC1, GPX7, PTBP1,
LIMS1, PPP1R15A, PLIN2, LY6E, HOXC10, TPPP3, GPX1, RAPGEF5, ZBTB16, CHST12, ESR1, PALMD, RGS3, ARG2, ORMDL2, ELOVL5, HP, BEX3, MUC16, GADD45A, RAB3B, ST6GAL1, LBH, JCAD, PDLIM2,
CCNA2, KHDRBS3, CLEC11A, SQLE, PEG3, GSTP1, CNN3, ESYT1, PSME4, CRYAB, OXTR, MYO6, IL13RA2, CASP4, PIMREG, PXDC1, PLEKHM1, ZBED2, PSMA6, PGC, TNFAIP3, GPC3, SPRED2, FCN3, NOTCH2NLA,
ALPK3, CXCL2, ALAS1, ZNF22, ABLIM3, NEU1, NSDHL, CCND2, DRAP1, DNTT, DHCR7, C6, KIF20A, LYRM1, NECTIN2, FPGS, CLDN3, HELLS, RYBP, FKBP14, AOPEP, PMM2, SFTPD, PPP1CA, SLCO3A1,
BCL7B, PIN1, EPHX1, SLC25A46, NPC2, PSMD2, SPRY4, XIC, KLK11, DHRS2, RPA3, ZNF410, DIAPH1, HOXC6, TCEAL9, RBPMS, ZBTB10, VAMP8, KLF7, ZSCAN31, LSM5, GUK1, NEFH, RHOB, STK10

Decreased expression (249):
S100P, S100A9, CSTA, FXYD3, S100A7, PI3, S100A8, KRT6A, SPRR1B, TCN1, FCGBP, KYNU, SERPINB3, SERPINB5, IKBKE, CXCL13, ADAMDEC1, MMP12, POSTN, CXCL10, KRT17, MAGEA3, CXCL9, IL1RN, CAMK2N1,
COL15A1, SERPINB4, AKR1B10, RAB25, ADAM28, PPP3CA, KRT13, TFF1, VEGFA, LY6D, SPRR1A, KRT15, DUOX2, GZMA, KRT5, KRT16, SCPEP1, SPRR3, SPRR2B, CXCL14, ACKR3, ACTG2, TXNIP, GPX2, HNMT,
PTPRZ1, IDO1, SELENOP, TP63, MXI1, FERMT1, KRT6B, CLCA2, DSG3, RNF128, NEBL, CLCN3, COG7, GREM1, LYZ, CLCA4, BAMBI, ROBO1, AIM2, HSD17B2, PRAME, LTF, TMPRSS4, NTRK2, EHBP1,
HK2, FABP7, CTSK, TMEM158, COL4A5, JAG1, PKP1, OLFM4, LAD1, DLD, PIP5K1B, LTBP1, MUC5AC, AKT1, IGFBP5, PLTP, LYPD3, NTS, FAM3C, WNT5A, COL7A1, CXCL11, GRB7, CSTB, SLC6A8,
GBP1, TNC, GZMB, CST7, GALNT3, VSNL1, PBX1, CYP26B1, CSF2RB, CDH1, MARCKSL1, MUC5B, CALML3, CDK14, KCNN4, VWA8, CHGB, CCL5, ATP11B, ARNT2, CSRP3, DDX60, CLEC7A, CALML5, GABRP,
DSC2, TKTL1, CFD, RARRES1, DMD, PKIG, CA12, MYBPC1, WFDC1, PIGR, POU2AF1, IL15RA, CD40, MME, ADM, SLC2A1, KRT81, COL3A1, HLTF, MMP9, SORD, APOL1, MTCL1, VNN1, TIMM9,
ATP2A2, SATB2, ARHGEF12, HLA-DRA, ENTPD1, IL2RB, PTER, MAFB, NELL2, SH3BGRL, SLC6A14, PDE8B, RPS4Y1, CXCL5, SLC16A1, H2AC6, MMP1, DIP2C, MX2, IVL, PLPP3, GALNT12, BCL11B, DENND1B, AQP3,
KAT2B, TFPI, S100A12, COG5, CALB1, FGL2, PERP, PLOD2, PITX1, GBP2, ACAP2, HNRNPH3, TRIM29, CEACAM7, CELSR1, RBM8A, CD247, JCHAIN, IVNS1ABP, LRP4, ENO2, TMEM168, IGFBP4, CFDP1, CLC,
S100B, CRELD2, TRAF3IP2, RAPGEFL1, WEE1, NFE2L3, BIRC3, BNIP3L, GALC, GSDMB, PTHLH, CD8A, BZW2, FGFR2, SIRPG, CCR5, SPG11, DEFB4A, KLF5, PALLD, MARCKS, KLRK1, ANXA10, SRI, PLA2G4A,
LGALS4, GM2A, CASP1, CREB3L1, ADAMTS5, KCNJ15, LY75, GPATCH8, GPM6B, CIAO3, SOD2, SUCLG2, SLC25A37, CA9, BCL2A1, HBD, PYGB, CD86, GPR87, PIGB, MATR3, SLC2A5, TTC3, KRT1
